Organism: Homo sapiens
Source: Harmonizome dataset CMAP Signatures of Differentially Expressed Genes for Small Molecules
Set type: small molecule perturbation
Association: gene-small molecule associations by differential expression of gene following small molecule perturbation
Measurement: gene expression by microarray

Increased expression (99):
- AMFR (autocrine motility factor receptor)
- ARHGAP44 (Rho GTPase activating protein 44)
- BAAT (bile acid-CoA:amino acid N-acyltransferase)
- BAZ2A (bromodomain adjacent to zinc finger domain 2A)
- BIN1 (bridging integrator 1)
- BMP2 (bone morphogenetic protein 2)
- BRWD1 (bromodomain and WD repeat domain containing 1)
- C1QTNF1 (C1q and TNF related 1)
- CATSPERZ (catsper channel auxiliary subunit zeta)
- CCDC22 (CCC complex scaffolding subunit CCDC22)
- CDC14B (cell division cycle 14B)
- CFLAR (CASP8 and FADD like apoptosis regulator)
- CHEK2 (checkpoint kinase 2)
- CLCN7 (Cl-/H+ antiporter 7)
- CNGB3 (cyclic nucleotide gated channel subunit beta 3)
- CNOT9 (CCR4-NOT transcription complex subunit 9)
- CNR2 (cannabinoid receptor 2)
- COL5A1 (collagen type V alpha 1 chain)
- COL9A3 (collagen type IX alpha 3 chain)
- CRTC1 (CREB regulated transcription coactivator 1)
- CYP2E1 (cytochrome P450 family 2 subfamily E member 1)
- DCT (dopachrome tautomerase)
- DNAJB5 (DnaJ heat shock protein family (Hsp40) member B5)
- DOHH (deoxyhypusine hydroxylase)
- DTX2P1-UPK3BP1-PMS2P11 (DTX2P1-UPK3BP1-PMS2P11 readthrough, transcribed pseudogene)
- E2F4 (E2F transcription factor 4)
- ELF3 (E74 like ETS transcription factor 3)
- ESR1 (estrogen receptor 1)
- EVC (EvC ciliary complex subunit 1)
- FAM184A (family with sequence similarity 184 member A)
- FAT4 (FAT atypical cadherin 4)
- FBXL7 (F-box and leucine rich repeat protein 7)
- FCMR (Fc mu receptor)
- FH (fumarate hydratase)
- GCNT2 (glucosaminyl (N-acetyl) transferase 2 (I blood group))
- GIT2 (GIT ArfGAP 2)
- GRK6 (G protein-coupled receptor kinase 6)
- GSTM5 (glutathione S-transferase mu 5)
- H2AC13 (H2A clustered histone 13)
- HAPLN1 (hyaluronan and proteoglycan link protein 1)
- HOXA11 (homeobox A11)
- HSD17B6 (hydroxysteroid 17-beta dehydrogenase 6)
- HSF2BP (heat shock transcription factor 2 binding protein)
- IFI6 (interferon alpha inducible protein 6)
- IKZF5 (IKAROS family zinc finger 5)
- IL1RN (interleukin 1 receptor antagonist)
- ITGB4 (integrin subunit beta 4)
- LAMC2 (laminin subunit gamma 2)
- LAT2 (linker for activation of T cells family member 2)
- LDB3 (LIM domain binding 3)
- LOC729164
- LRCH1 (leucine rich repeats and calponin homology domain containing 1)
- LRP6 (LDL receptor related protein 6)
- MANBA (mannosidase beta)
- MAST2 (microtubule associated serine/threonine kinase 2)
- MRNIP (MRN complex interacting protein)
- MST1L (macrophage stimulating 1 like (pseudogene))
- MUC5AC (mucin 5AC, oligomeric mucus/gel-forming)
- MYRF (myelin regulatory factor)
- NFKBIB (NFKB inhibitor beta)
- NOL10 (nucleolar protein 10)
- NR3C1 (nuclear receptor subfamily 3 group C member 1)
- NUDT6 (nudix hydrolase 6)
- OSBPL2 (oxysterol binding protein like 2)
- OSMR (oncostatin M receptor)
- P2RY6 (pyrimidinergic receptor P2Y6)
- PAX5 (paired box 5)
- PKD1 (polycystin 1, transient receptor potential channel interacting)
- PLCG2 (phospholipase C gamma 2)
- PPP1R14D (protein phosphatase 1 regulatory inhibitor subunit 14D)
- PPP5C (protein phosphatase 5 catalytic subunit)
- PURA (purine rich element binding protein A)
- PXN (paxillin)
- RAPGEF2 (Rap guanine nucleotide exchange factor 2)
- RARG (retinoic acid receptor gamma)
- RPL7 (ribosomal protein L7)
- SCN9A (sodium voltage-gated channel alpha subunit 9)
- SIX3 (SIX homeobox 3)
- SKIL (SKI like proto-oncogene)
- SLC16A7 (solute carrier family 16 member 7)
- SLC18A2 (solute carrier family 18 member A2)
- SLC20A2 (solute carrier family 20 member 2)
- SLC43A3 (solute carrier family 43 member 3)
- SMARCA5 (SNF2 related chromatin remodeling ATPase 5)
- SORBS1 (sorbin and SH3 domain containing 1)
- TGOLN2 (trans-golgi network protein 2)
- TIMM50 (translocase of inner mitochondrial membrane 50)
- TMEM140 (transmembrane protein 140)
- TNC (tenascin C)
- TSKU (tsukushi, small leucine rich proteoglycan)
- TTC38 (tetratricopeptide repeat domain 38)
- TUBGCP5 (tubulin gamma complex component 5)
- TULP4 (TUB like protein 4)
- VAC14 (VAC14 component of PIKFYVE complex)
- WIPF1 (WAS/WASL interacting protein family member 1)
- ZBTB43 (zinc finger and BTB domain containing 43)
- ZNF639 (zinc finger protein 639)
- ZNF688 (zinc finger protein 688)
- ZNHIT2 (zinc finger HIT-type containing 2)

Decreased expression (98):
MEIS1 CHST2 BDNF YJU2B FAM222B LRRK1 SREBF1 STAG3L4 EEIG1 ACYP2 C1orf159 PSMB10 TMEM62 POLR1G AGPAT3 TNS2 HIVEP3 MPI E4F1 USP27X GTF2F2 ANKZF1 VPS33A CLCN5 PDZD2
WDR91 IFT52 PPP1R3C ELOVL4 C1orf56 GCA H2AC17 SAMD9 FABP4 SECISBP2 CDADC1 CYP27A1 HLX TNNI3 SLC2A8 TMEM8B AFAP1 ZDHHC24 PCK2 ANKRD36 IL17RB NOTCH1 UBFD1 RNF170 ATF7IP2
CCNT1 CPEB1 ATP13A2 LINC00339 C1orf115 STEAP4 CLCF1 DHX38 ARHGEF5 DDIT3 RPS17P5 TMEM212 ATP10D FURIN KIF20B SERPIND1 IFT81 MACO1 MED9 KLF7 BAG4 CIAO3 HMG20A SLC37A1 DNAL4
PAQR6 ZBTB48 KLC2 PLCB3 DUSP8 TRPM4 DGCR11 SPAG4 CBX7 KLHL3 PAK6 PDE12 KCTD7 HYMAI CASP3 BATF3 TKFC SUZ12P1 RNF126P1 CINP CYP27B1 GAMT PRKAA2

Set: ticarcillin-5829
